fluphenazine-6954
Homo sapiens, Harmonizome dataset CMAP Signatures of Differentially Expressed Genes for Small Molecules

Set type: small molecule perturbation
Association: gene-small molecule associations by differential expression of gene following small molecule perturbation
Measurement: gene expression by microarray

Increased expression (99):
ATF3 PRB4 BCL2L1 NUPR1 MPPE1 DNAJB9 WIPI1 CEMIP2 DDIT3 ZCCHC24 DIAPH2-AS1 VLDLR CPPED1 ELSPBP1 SLC1A4 CHAC1 CEP164 CSF1R ECE1 IER3 DYRK3 SLC22A17 PLAUR HBS1L SLC6A6
DDIT4 PARP11 MARS1 STC1 SOX9 MYO1B EGR1 BTG2 BHLHE40 ZNF446 CXCR4 RPGR PTMS SLC7A11 TDRKH SGSM3 SBF1 TIMP3 AP5Z1 WDR62 N4BP2L2 TRIM2 CCKAR MAPK8IP3 ADGRE5
NEAT1 MYOF KLHL24 EHD2 GSTA3 DUSP4 SPATA1 NAV2 KIZ ABCC1 GLRX DGKE NFE2L3 OAS2 ERCC4 SECISBP2L GEM PHLDA1 SGSM2 BCL6 FZR1 SLC12A5 RAB11B EMP1 VEGFA
KCNJ1 YLPM1 DNAJC12 MDM2 GPC3 RGS12 SGCG ALDH3B1 OVGP1 AQP3 CGA GRM1 FUT6 BMERB1 CCNG2 PIK3IP1 STX7 TRAK1 INSIG1 MAFF ISG20 RGS10 PIK3R3 OLFML2A

Decreased expression (96):
AAR2 AARSD1 ALDH5A1 BBS1 BDH1 BRIP1 CDCA4 CDR2L CEBPA CHCHD7 CILK1 CISH CIT CLDN9 COQ3 DDX31 DTL ECHDC3 EDC3 EDC4 EXO1 EYA2 FAIM FAM30A FAM50B
FAR2 FASTKD5 FZD3 GHR GLCE GTF2A1 GUF1 HCFC2 HOXC11 HPSE HSPA2 KLHL27 LINS1 LYRM9 MAP6D1 MCM10 MED15 MMD MTERF1 MTERF3 NECAP1 NFS1 NOC3L NSD1 NT5C
OXTR PARD6A PDZRN3 PER3 POLR1G POLR3B POP1 PP14571 PPAN PPIP5K1 PRODH PRR15L PSMB10 RANGRF RBL1 RBM14 S100PBP SALL2 SARS2 SETMAR SF3A3 SLC2A8 SLC38A12 SLC38A6 SMPD2
SPINK4 STBD1 TBCCD1 TBL3 TEDC2 THOP1 TIMM50 TMEM183A TMSB15B TNFSF13 TSPAN15 TUBA4A URB2 USP18 WFS1 WRN XYLT2 ZMYM3 ZNF180 ZNF253 ZNF430
